Gene list: BRD-K23922020_Arecaidine propargyl ester tosylate_VCAP_6.0_h_10.0_um
Species: Homo sapiens
Database: Harmonizome dataset LINCS L1000 CMAP Signatures of Differentially Expressed Genes for Small Molecules
Set type: small molecule perturbation
Association: gene-small molecule associations by differential expression of gene following small molecule perturbation
Measurement: gene expression by L1000 assay

Increased expression (7):
TPM4, CRABP2, PLAU, RGCC, 1060P11.3, ATP1B1, PEA15

Decreased expression (8):
- OLFM4 (olfactomedin 4)
- PRR7 (proline rich 7, synaptic)
- NPY1R (neuropeptide Y receptor Y1)
- NPTX2 (neuronal pentraxin 2)
- CDH1 (cadherin 1)
- CHMP4A (charged multivesicular body protein 4A)
- CRISPLD2 (cysteine rich secretory protein LCCL domain containing 2)
- PTGER4 (prostaglandin E receptor 4)
